Organism: Homo sapiens
Source: PTMsigDB
Category: sites that change under a treatment, curated by PhosphoSitePlus

Proteins with sites that go up (91):
- CTNNB1 (catenin beta 1): S552 up; PMID 17287208, 22094462
- GSK3B (glycogen synthase kinase 3 beta): S9 up; PMID 18322105, 16767165, 15126379, 15467740, 15448698, 19443725 and 3 more
- YBX1 (Y-box binding protein 1): S102 up; PMID 19036157, 19651622
- BAD (BCL2 associated agonist of cell death): S75 up; S99 up; PMID 16847055, 16767165, 12566304, 20179209, 21177249
- JUN (Jun proto-oncogene, AP-1 transcription factor subunit): S63 up; S73 up; PMID 11401472, 19118012, 21177766, 20395206, 21212517
- CNOT12 (CCR4-NOT transcription complex subunit 12): S1385 up
- RPS6KB1 (ribosomal protein S6 kinase B1): S434 up; T252 up; T412 up; PMID 15304500, 11279232, 12183455, 17347671, 15235105, 12609989 and 6 more
- RGS16 (regulator of G protein signaling 16): Y168 up; PMID 11602604, 12588871
- IRF2BP2 (interferon regulatory factor 2 binding protein 2): S240 up; PMID 18220336, 19651622
- HGS (hepatocyte growth factor-regulated tyrosine kinase substrate): Y329 up; Y334 up; PMID 17101784, 12953068, 11687594
- CRK (CRK proto-oncogene, adaptor protein): Y221 up; Y251 up; PMID 21602891, 25381819
- SMAD1 (SMAD family member 1): S206 up; PMID 9335504, 17289590
- SOS1 (SOS Ras/Rac guanine nucleotide exchange factor 1): S1134 up; PMID 19651622, 22827337
- STMN1 (stathmin 1): S16 up; S25 up; PMID 17081983, 14645234, 11058583, 19651622
- MATR3 (matrin 3): S188 up; PMID 17081983, 18220336, 19651622; S195 up; PMID 18220336, 19651622
- RPS6KA5 (ribosomal protein S6 kinase A5): S376 up; PMID 15684425, 19651622
- INPPL1 (inositol polyphosphate phosphatase like 1): Y986 up; PMID 15951569, 19651622
- SPAG9 (sperm associated antigen 9): T217 up; PMID 17081983, 19651622
- ABI1 (abl interactor 1): S225 up; PMID 21419341, 19917258
- STAT5A (signal transducer and activator of transcription 5A): Y694 up; PMID 17081983, 9813040, 19651622
- PXN (paxillin): Y118 up; PMID 15572663, 17870612
- LIFR (LIF receptor subunit alpha): S1044 up; PMID 7777512, 18624908
- NIBAN2 (niban apoptosis regulator 2): S646 up; S641 up
- SMAD2 (SMAD family member 2): T220 up; PMID 10197981, 19917253
- PLCG1 (phospholipase C gamma 1): Y783 up; Y771 up; Y1253 up; PMID 14523024, 16038803, 15708852, 16525023, 17561374, 15951569 and 3 more
- SRC (SRC proto-oncogene, non-receptor tyrosine kinase): Y419 up; PMID 12606547, 11983694, 12473651, 17045208, 14963038, 20371672 and 5 more
- KRT8 (keratin 8): S432 up; PMID 9524113, 9054461
- TNK2 (tyrosine kinase non receptor 2): Y859 up; Y860 up; PMID 18271526, 15951569
- CTTN (cortactin): S418 up; Y421 up; PMID 10537323, 21079800, 17870612, 23146907
- EPHA2 (EPH receptor A2): S897 up; PMID 19573808, 19651622, 26158630
- P68431: S10 up
- ITGB4 (integrin subunit beta 4): S1356 up; S1360 up; S1364 up; S1494 up; PMID 17615294, 15121854, 20870721, 22824799, 19005215; T1736 up; PMID 22357621, 26580203
- RPTOR (regulatory associated protein of MTOR complex 1): S863 up; PMID 21071439, 19864431
- CCDC50 (coiled-coil domain containing 50): Y145 up; PMID 15951569, 16803894
- MYH9 (myosin heavy chain 9): S1943 up; PMID 17081983, 17567956
- SHC1 (SHC adaptor protein 1): Y349 up; Y350 up; Y427 up; PMID 8939605, 14990987, 15951569, 11687594, 18271526, 17870612 and 6 more
- SRRM2 (serine/arginine repetitive matrix 2): S2272 up; PMID 18220336, 19651622
- SPRY2 (sprouty RTK signaling antagonist 2): Y55 up; PMID 15637081, 12815057, 12593795, 16479008
- RPS6KA1 (ribosomal protein S6 kinase A1): S380 up; T573 up; PMID 16767165, 15647351, 19036157, 20471474, 21646345, 19651622 and 1 more
- CASP8 (caspase 8): Y380 up; PMID 18089778, 16619028
- FOXO1 (forkhead box O1): T24 up; PMID 18687633, 21177249
- CAD (carbamoyl-phosphate synthetase 2, aspartate transcarbamylase, and dihydroorotase): S1859 up; PMID 23429703, 19651622
- TPR (translocated promoter region, nuclear basket protein): S2155 up; PMID 18220336, 19651622
- GSK3A (glycogen synthase kinase 3 alpha): S21 up; PMID 16767165, 19443725, 20739666
- ERBB2 (erb-b2 receptor tyrosine kinase 2): Y1248 up; Y1222 up; Y1221 up; PMID 9637788, 17870612, 18945363, 18687633, 19205871, 21339742 and 2 more
- ATF1 (activating transcription factor 1): S63 up; PMID 9687510, 12414794, 18794154
- MAPK14 (mitogen-activated protein kinase 14): T180 up; Y182 up; PMID 12660819, 16223362, 12433918, 20471474, 19651622, 21214269
- SNTB2 (syntrophin beta 2): S222 up; PMID 18220336, 19651622
- NOS3 (nitric oxide synthase 3): S1177 up; PMID 15327994, 12644590
- CBL (Cbl proto-oncogene): Y700 up; Y731 up; Y674 up; PMID 18271526, 12604776, 11994282, 19836242, 11687594, 19534553
- STAT3 (signal transducer and activator of transcription 3): S727 up; Y705 up; PMID 14963038, 7543024, 17008315, 10521505, 20471474, 24615012 and 7 more
- RPS6KA3 (ribosomal protein S6 kinase A3): S227 up; S386 up; T365 up; T577 up; PMID 15206906, 10980595, 18156174, 17804722
- GAB1 (GRB2 associated binding protein 1): Y307 up; Y627 up; Y659 up; PMID 15574420, 16185843, 11323411, 18271526, 17870612, 21214269 and 1 more
- ARHGEF7 (Rho guanine nucleotide exchange factor 7): S518 up; Y620 up; PMID 17870612, 18220336, 16892055, 20375009
- AKT1 (AKT serine/threonine kinase 1): T308 up; PMID 16847055, 16767165, 11278269, 15126379, 12609989, 14657000 and 7 more
- PAK1 (p21 (RAC1) activated kinase 1): S144 up; PMID 21177766, 26160174
- ANK3 (ankyrin 3): S1459 up; PMID 18220336, 19651622
- SMAD3 (SMAD family member 3): T179 up; S204 up; S208 up; S213 up; PMID 10197981, 16156666, 19920136, 19917253
- MAPK7 (mitogen-activated protein kinase 7): T219 up; Y221 up; T733 up; PMID 11739740, 12042304, 21214269, 25689862, 19651622
- CCDC88A (coiled-coil and HOOK domain protein 88A): S1417 up; PMID 16139227, 25707853
- AR (androgen receptor): Y535 up; Y269 up; PMID 17045208, 20383201, 20623637, 25950519
- EPS15 (epidermal growth factor receptor pathway substrate 15): S796 up; PMID 24269888, 19651622
- GJA1 (gap junction protein alpha 1): S279 up; S282 up; PMID 24399133, 24492000
- CAV1 (caveolin 1): Y14 up; PMID 16332692, 11075810
- RPS6 (ribosomal protein S6): S235 up; S236 up; S240 up; PMID 17081983, 16641152, 20471474, 23528009, 19651622, 21071439
- AKT1S1 (AKT1 substrate 1): T246 up; PMID 23415227, 19651622
- RAF1 (Raf-1 proto-oncogene, serine/threonine kinase): S338 up; S621 up; Y341 up; PMID 16129686, 16892053, 15710605, 11259591, 16858395, 12446733 and 10 more
- PGR (progesterone receptor): S294 up; PMID 10655479, 11509655, 18202149, 15798179, 17173941, 17717077
- MAP2K1 (mitogen-activated protein kinase kinase 1): S298 up; S222 up; S218 up; PMID 18593598, 16129686, 16847055, 18775988, 27169363, 16916643 and 6 more
- ELK1 (ETS transcription factor ELK1): S383 up; PMID 11701445, 8688081, 11309409, 20727996, 20471474, 18775330
- TNS3 (tensin 3): Y780 up; S776 up; PMID 19651622, 21214269
- EGFR (epidermal growth factor receptor): S1070 up; S1071 up; T678 up; T693 up; Y1016 up; Y1069 up; Y1092 up; Y1110 up; Y1197 up; Y869 up; S695 up; S1026 up; Y998 up; S991 up; PMID 1309762, 7805884, 3138233, 7505275, 17870612, 2987962 and 86 more
- STAT1 (signal transducer and activator of transcription 1): S727 up; Y701 up; PMID 12270932, 9153303, 14498832, 16205632
- STAT5B (signal transducer and activator of transcription 5B): Y699 up; Y725 up; Y740 up; Y743 up; PMID 11751923, 18550772, 17822672, 17870612, 16772534, 19651622
- ARPC1B (actin related protein 2/3 complex subunit 1B): T21 up; PMID 14749719, 26160174
- ATF2 (activating transcription factor 2): T69 up; T71 up; PMID 12110590, 19651622
- PDCD4 (programmed cell death 4): S457 up; PMID 17081983, 19651622
- FGFR1 (fibroblast growth factor receptor 1): S777 up; PMID 23405013, 24141780
- TOB1 (transducer of ERBB2, 1): S152 up; S154 up; S164 up; PMID 12050114, 12151396
- RICTOR (RPTOR independent companion of MTOR complex 2): T1135 up; PMID 19935711, 19995915
- PHF3 (PHD finger protein 3): S1925 up; PMID 18220336, 19651622
- EZR (ezrin): Y354 up; Y146 up; PMID 1382070, 26936397, 15647376
- MAPK9 (mitogen-activated protein kinase 9): T183 up; Y185 up; PMID 17621270, 20534535, 16076871
- MAP2K2 (mitogen-activated protein kinase kinase 2): S222 up; S226 up; PMID 20471474, 20212043, 20628053, 27104980
- CASP9 (caspase 9): T125 up; PMID 18083711, 12792650
- PDHA1 (pyruvate dehydrogenase E1 subunit alpha 1): S293 up; PMID 24486017, 25104357
- ABLIM3 (actin binding LIM protein family member 3): S503 up; S504 up; PMID 17081983, 19651622
- GAREM1 (GRB2 associated regulator of MAPK1 subtype 1): Y453 up; PMID 19509291, 15951569
- DENND1A (DENN domain containing 1A): S520 up; S523 up; PMID 18220336, 19651622
- ESR1 (estrogen receptor 1): S118 up; S167 up; PMID 14764652, 17615152, 12118371, 9528769, 17047081, 16168121 and 3 more
- MAPK8 (mitogen-activated protein kinase 8): T183 up; Y185 up; PMID 11884401, 10521505, 20534535, 16076871, 17621270, 19651622

Proteins with sites that go down (1):
- CD2AP (CD2 associated protein): S458 down; PMID 18220336, 19651622

Signature: EGF
